# MAVS

Organism: Homo sapiens
Source: CM4AI KOLF21J CRISPRi Gene Perturbation Atlas, Harmonizome

Up-regulated genes (244):
CD8A, TRIOBP, FOXA3, DERPC, MS4A7, SCN3A, BCAS1, GRIK3, ZNF324B, CEACAM20, DNAAF19, HSPA6, NLRP10, IGFL2, PECAM1, ADAT3, FAM240C, DMRT3, SYT13, MYOZ2, FRMPD2, PEAK3, CYP8B1, SULT6B1, C5AR2,
SCGB3A2, POP5, RUVBL1, TUBA3E, RTF2, FNTB, MMD2, IL1B, PRDM16, OPN3, CFAP161, C10orf88, SP7, WDFY4, FUT9, KLK11, OASL, GFY, EPX, FLNB, CLPS, ZMYND12, ZNF678, PADI1, CD74,
CD274, WFDC9, PRSS54, NPIPA3, SPDEF, NFE2L1, TMC2, FAM86B2, HABP2, KL, SDSL, C7orf33, CD14, MS4A5, BCL7C, PLEKHH1, UNC45B, GRM7, ACP7, PGA5, CTSE, AXDND1, TRIM77, ANXA2R, ATP5ME,
FAM222A, SPATA4, NUTM2D, CD79A, CD22, SPAG8, TIMM29, PIWIL3, EMILIN1, AGAP2, ERVW-1, PGC, ACSM4, NDP, RRAD, FITM1, ACYP2, CASQ1, GPR26, GK5, RAET1E, CIITA, ATP4B, TNFRSF6B, METTL21C,
PLA2G12B, REP15, MORC1, KCNN4, TMEM217, COX7A1, STEAP2, YY2, ASB10, NOP9, WWP1, MRPS6, SLURP2, CNR2, FAM228A, CPLX1, ARHGDIB, ZIC4, MRPS9, PCDHGB1, MET, ASPA, CT55, DUSP29, CYP21A2,
ITGB2, ADAMTS3, TICAM1, FARS2, ZBTB7B, MRLN, NR1H4, SPATA31H1, MFAP5, IL33, CNR1, ALDH3B1, HOXC13, GLT6D1, PCDHGB4, ARHGAP30, CCDC148, ZNF648, IL5RA, ARSH, HAMP, LRRD1, WDR12, SPHKAP, LAIR1,
GCSAML, OR2T8, S100G, COL17A1, TNFRSF9, ANKRD30B, PCDHGB5, LRRC74B, NPFFR1, CPB2, TRIM37, IL12A, PRB4, DYNLT4, MSLN, ZBTB20, NR2F1, PLA2G5, CHRND, CXCL3, CSAG3, GJA5, SPAG6, APOBEC4, GABRR3,
OTOP3, C7orf57, SLC6A13, SAV1, EZHIP, ZNF208, PITX1, IL27, C22orf42, FLCN, CHMP4B, CHRM4, MYO15A, CDCP2, SCIN, CRYAA, CLDN22, SDR16C5, CST7, OAF, APOD, FBN1, S100A10, CHRNA1, ELOA2,
CAPRIN1, LOX, DRD5, LCN1, NEFM, SLC39A5, STARD6, HSF4, SGPP2, MADD, IL36R, AASS, GPRASP1, SH2D6, NAA11, CISH, GUCY2F, CCR4, ZNF804A, SAMD5, SEC14L3, MCFD2, HEATR4, LMX1A, EFNB1,
ESAM, ASIC3, SLFN11, CABP4, NCR3, TLR6, ABCA9, DMP1, SOHLH1, KLHL10, SPDYA, CES4A, WDR89, GPBAR1, SEL1L2, CTXN2, ARL14EPL, COL18A1, OR6F1
